Organism: Homo sapiens
Source: Enrichr library LINCS L1000 Chem Pert
Set type: genes differentially expressed after treatment with a drug or compound
Resource: https://clue.io/

Up-regulated or higher (152):
COLGALT2, TGFB1, HLF, DLEC1, EI24, CCDC181, GRWD1, RMC1, BCAP29, PTPN22, TBC1D1, INVS, KAZALD1, MAPKBP1, BHMT2, LOC100507619, B9D2, BLVRB, CCL19, IFT81, CYP2A6, CADM4, RAD50, DDX28, DLG2,
CALY, SPAG1, PTPRC, DKFZP434A062, BATF, BCL7B, ITGB4, SPACA9, CLDN7, EPHA3, GRAMD1B, KNOP1, H2BC4, ATP6V1E1, LPCAT4, DDB2, NOTCH1, GM2A, CNPY2, KAZN, RNF34, EFR3B, RETREG2, AHCYL2, PGRMC1,
ENSA, BIK, RTN3, APOA1, TAF1A, ELAC2, AGRN, CLU, CD58, SYNRG, NR0B1, NRG1, APOE, CARMIL1, ATXN7L1, ITGA2B, ARMC1, ACSBG1, IDUA, ALDH3A2, CEP68, P4HA2, CLCN4, IL22RA1, SH3BP5,
FAM234B, ATG3, CHMP1B, CACTIN, AP1M2, DPY19L4, PSORS1C2, ATP6V1F, ASCC1, KIF17, EDEM3, COX7C, IFNA2, DPY19L2P2, CIB2, ASB4, GFRA2, NR2E3, PPP2R5D, ATP1B2, BBIP1, MIS18A, CFH, NR0B2, ARL2BP,
INPP5B, BRAP, DPM2, ENPP1, EIF2S2, CCND2, ITGA2, ZNF821, GFAP, ATP6V0A2, C2orf68, WSB1, LOX, ADH5, CCDC7, LHCGR, KRT4, CEP104, CASP10, NR2F6, OSBPL3, CASQ2, NFX1, ARL4C, CLCNKB,
POLE2, UBQLN2, PKP3, ERG, MIA2, CTBP2, FN1, CCNF, ETF1, ADCK2, CAT, EPS15, ERG28, DRD1, OPLAH, ATP2B1, ODR4, CPA2, IQGAP1, C2orf72, CRISP1, KPLCE, DNASE2, CMTM6, CDC14B,
PNP, TAF4

Down-regulated or lower (85):
- ADAM11 (ADAM metallopeptidase domain 11)
- ADSL (adenylosuccinate lyase)
- AGK (acylglycerol kinase)
- ALMS1 (ALMS1 centrosome and basal body associated protein)
- ANK1 (ankyrin 1)
- APOBEC1 (apolipoprotein B mRNA editing enzyme catalytic subunit 1)
- APP (amyloid beta precursor protein)
- ARG2 (arginase 2)
- ARHGAP15 (Rho GTPase activating protein 15)
- ARID3B (AT-rich interaction domain 3B)
- ARL6IP4 (ARF like GTPase 6 interacting protein 4)
- ATP2C1 (ATPase secretory pathway Ca2+ transporting 1)
- ATP8B4 (ATPase phospholipid transporting 8B4 (putative))
- ATP9A (ATPase phospholipid transporting 9A)
- B3GNT1
- BCL6 (BCL6 transcription repressor)
- BRD4 (bromodomain containing 4)
- C12orf43 (chromosome 12 open reading frame 43)
- CAPZB (capping actin protein of muscle Z-line subunit beta)
- CCNT2 (cyclin T2)
- CDK9 (cyclin dependent kinase 9)
- CELF2 (CUGBP Elav-like family member 2)
- CETN1 (centrin 1)
- COMMD8 (COMM domain containing 8)
- CROCC (ciliary rootlet coiled-coil, rootletin)
- CUX2 (cut like homeobox 2)
- DCAF8 (DDB1 and CUL4 associated factor 8)
- DUSP1 (dual specificity phosphatase 1)
- EGFR (epidermal growth factor receptor)
- EID1 (EP300 interacting inhibitor of differentiation 1)
- FAH (fumarylacetoacetate hydrolase)
- FAM13A (family with sequence similarity 13 member A)
- FBXO9 (F-box protein 9)
- FBXW12 (F-box and WD repeat domain containing 12)
- FCAR (Fc alpha receptor)
- FDFT1 (farnesyl-diphosphate farnesyltransferase 1)
- FFAR2 (free fatty acid receptor 2)
- FKBP4 (FKBP prolyl isomerase 4)
- FPR3 (formyl peptide receptor 3)
- FXYD3 (FXYD domain containing ion transport regulator 3)
- GAD1 (glutamate decarboxylase 1)
- GAP43 (growth associated protein 43)
- GBE1 (1,4-alpha-glucan branching enzyme 1)
- GOSR1 (golgi SNAP receptor complex member 1)
- GPR161 (G protein-coupled receptor 161)
- GPX7 (glutathione peroxidase 7)
- GZMB (granzyme B)
- HNRNPDL (heterogeneous nuclear ribonucleoprotein D like)
- HSD17B11 (hydroxysteroid 17-beta dehydrogenase 11)
- ICAM3 (intercellular adhesion molecule 3)
- IPO13 (importin 13)
- JADE2 (jade family PHD finger 2)
- KCNJ12 (potassium inwardly rectifying channel subfamily J member 12)
- KLF9 (KLF transcription factor 9)
- KRT8P12 (keratin 8 pseudogene 12)
- LIPA (lipase A, lysosomal acid type)
- LPGAT1 (lysophosphatidylglycerol acyltransferase 1)
- LRPAP1 (LDL receptor related protein associated protein 1)
- LYRM1 (LYR motif containing 1)
- NENF (neudesin neurotrophic factor)
- NPY4R (neuropeptide Y receptor Y4)
- NRAS (NRAS proto-oncogene, GTPase)
- NUP93 (nucleoporin 93)
- OSGIN1 (oxidative stress induced growth inhibitor 1)
- PCM1 (pericentriolar material 1)
- PKLR (pyruvate kinase L/R)
- PPFIBP2 (PPFIB scaffold protein 2)
- PPIA (peptidylprolyl isomerase A)
- PRUNE1 (prune exopolyphosphatase 1)
- PSME2 (proteasome activator subunit 2)
- PSMF1 (proteasome inhibitor subunit 1)
- PTK2 (protein tyrosine kinase 2)
- RFX5 (regulatory factor X5)
- SMARCC1 (SWI/SNF related BAF chromatin remodeling complex subunit C1)
- SNHG20 (small nucleolar RNA host gene 20)
- STAT1 (signal transducer and activator of transcription 1)
- STAT5B (signal transducer and activator of transcription 5B)
- TAOK2 (TAO kinase 2)
- TCF20 (transcription factor 20)
- TOMM34 (translocase of outer mitochondrial membrane 34)
- TRIB3 (tribbles pseudokinase 3)
- USP6NL (USP6 N-terminal like)
- WASHC4 (WASH complex subunit 4)
- ZNF451 (zinc finger protein 451)
- ZNF586 (zinc finger protein 586)

Gene list: CPC018 MCF7 6H-dorsomorphin dihydrochloride-10.0
